Organism: Homo sapiens
Source: Harmonizome dataset Tahoe Therapeutics Tahoe 100M Perturbation Atlas
Set type: drug perturbation
Association: gene-drug perturbation associations by differential expression of gene following drug perturbation
Measurement: gene expression by RNA-seq

Increased expression (100):
FAM13A, SLTM, KCNMA1, ERO1A, HIVEP2, CXCL8, GBE1, PABPC1, FNDC3B, DTNA, FHIP1A, INTS6, KMT2E, RAB7A, RUNX1, HSP90B1, SMAD3, ENO1, GPC6, VOPP1, PPP6R3, SPAG9, ARRDC3, HSPA8, B2M,
SEC61G, FNIP1, MCTP1, GLS2, CEMIP, GRB10, IMMP2L, JMJD1C, MYOF, ARIH1, P4HA1, TPD52, DYRK1A, MACF1, GPHN, CAPZA2, NFKB1, GAPDH, HOOK2, SOD2, PCBP2, HSP90AB1, PDE8A, UBA6, NPTN,
NAMPT, ELL2, KCMF1, RBPJ, GSK3B, MCL1, PTPRJ, BRD2, HSP90AA1, UVRAG, ZNF292, RNF145, HOMER1, ABTB2, ANKRD11, RPS3, EIF4A2, HILPDA, HELZ, PTK2, ANKRD37, USP53, ZNF638, ERRFI1, ABL2,
ANO6, HNRNPC, USP9X, PITPNC1, NFKBIA, USP34, TNFAIP8, P4HB, SMG1, ANXA5, NAP1L1, KANSL1, OGT, HSPD1, MYO5B, PAPOLA, NPM1, GRAMD1B, RNMT, ATP13A3, DDIT4, MAP3K13, THSD4, SAMD4A, DSCAM

Decreased expression (100):
TXNRD1, CAV1, GPRC5A, OSMR, TMSB10, LAMA4, LAMC2, EGR1, ACTG1, CEACAM5, ZBTB20, CYP24A1, CEACAM6, AHNAK, PATJ, MKI67, LMO7, KRT18, LOC112694756, MYL12A, KRT7, H1-0, PHLDB2, TMTC2, CST3,
SRGAP1, RAB27B, PTPRM, GM2A, AGR2, AKR1C1, IGFBP5, LDHA, VCL, SMIM14, PTGS2, CD55, CCND1, NPC1, SDC1, POTEF, PERP, S100A11, FRMD4B, KMT2A, MGAT4C, ARPC2, ANXA2, ARL6IP1, BLZF1,
NSUN6, ADGRF1, ST14, CBL, RIN2, PHLDA1, TPTEP2-CSNK1E, SLC16A3, KDM5A, MARF1, PKM, DSPP, MAML3, AHNAK2, SLC38A2, SCLT1, HMGA1, SCEL, MGST1, LRP10, ABLIM1, TRAPPC9, TKT, KRT19, STAT2,
FLNB, SLC7A11, ANKLE2, PCED1B, CAV2, NDE1, TPM4, RAD21, ITFG1, GNB1, NTN4, BRIP1, S100A6, S100A9, CPE, JUP, ZMYND8, CAP1, HDLBP, S100A10, KLF3, RIMS2, KLHL5, RAP2B, SYAP1

Set: Volasertib_NCI-H1573
Volasertib perturbation in NCI-H1573 cell line (Tahoe Therapeutics)
